Organism: Homo sapiens
Source: Enrichr library L1000 Kinase and GPCR Perturbations
Set type: genes differentially expressed after knockdown, knockout, mutation or overexpression of the named gene
Resource: https://clue.io/

Up-regulated or higher (300):
EPB41, PTPRA, LINC03124, CDC6, MYO19, GGA1, FAM114A2, LARS1, CDO1, CARF, ZNF493, LOC440434, NRBP1, ZNF365, SCGB1A1, HPR, MCPH1, KDM5B, RUNX1-IT1, VPS13C, EFCAB6, RTF1, LRRC1, ACSL1, DMXL1,
CD52, PRAF2, UBXN2B, ST8SIA5, TAF9B, MOCS3, NUP88, GPR132, FMO6P, GATC, CLOCK, ADRA2C, PHF2, ZNF721, CA11, SPIN1, WNT10B, GEMIN7, HP, ZCWPW1, NCAM2, SOHLH2, STEAP1, HLCS, ERI3,
IL21, KDM4A, MFAP3, CES1, DRC3, NTRK3, ZNF189, BMP3, ZNF177, MOS, RPS6KA2, ST6GALNAC5, ABHD18, LAS1L, MUC1, RPRD1A, TCF12, PRR5, MZF1, ZNF675, SND1-IT1, PRR11, PIP5K1C, KCNG1, XRCC5,
TGM4, CHAF1B, LY96, MPZ, RAP1GAP, BZW2, WRAP53, RMI1, ZNF207, ZNF292, NR2C2, HPCAL4, BLM, PIERCE1, CD5L, MFSD11, CD180, PKP4, AFG2B, DMBT1, SLC12A6, CNOT1, AAK1, DUT, BNIP2,
TIA1, XPNPEP3, CRYGB, CYP27A1, NUP214, KIF5A, IGKC, DOC2A, ELP6, PPP1R7, SOCS7, MAGOH2P, SMIM2, BRAF, PRPF18, BAG4, DCLRE1C, CAPZB, PCDHA2, EGOT, RAB5B, TAOK1, BTBD7, SYT17, PKD1P1,
CASP6, TNIP3, KLHL28, POLR2A, IFT56, CRTC1, MDK, SUZ12, NAIP, EYA2, KLKB1, KIF25-AS1, ALDH3B2, CAV2, MED31, INTS8, G3BP1, PTBP3, BCL10, KIR3DX1, PIP4K2A, POLR2E, CYB5R4, PYHIN1, NBR2,
CORT, ZFAND6, SHH, KLRC3, MFAP4, HUS1, GTF2I, CYP2F1, ZDHHC13, MANEA, RBM4B, RPL7, SMIM14, CNOT8, ASB7, SMC5, SPPL2B, FOXI1, LOC399491, CHEK1, ATF7, TFDP1, RPL37A, QTMAN, DPM1,
LRP4, SKI, RNFT1, AP5Z1, NDUFB8, FDXR, DHX34, RELA, TSGA10, SYNGR4, TCF25, GTF2H4, SFRP5, PTGER1, YPEL1, ARL14, SYT12, CHST12, STAT5B, H2AC14, GRB10, IQSEC3, KIAA0894, ARHGEF17, ADAM20,
TRAF2, EFNA3, GFPT2, PNPLA2, SIRPG, NIF3L1, TTC3, PPP4R2, LHX6, VPS13D, CCT6B, CSTPP1, THTPA, DDN, ENTPD3, ABCC1, HSPH1, ZNF557, FAM193A, CST2, MAGEA10, LRRC37A3, CMTR1, PCDHGA8, EXOC7,
CCDC57, PIGB, PTGS2, SRRT, KCTD17, ID1, SMA4, ZNF280B, ZNF324B, CHD4, INPPL1, TNP1, UBAP2L, SPIDR, NPY5R, MEGF9, SPC25, HOXB9, RABGGTA, CHD3, ASB6, TTC12, FAM120C, ZNF337, MINK1,
CDC123, TEX28, H2AC25, VPS53, REL, FASLG, OR7C1, PRKDC, STAT3, SAP30L, ARRB1, KIF15, PROC, TARDBP, GGA3, PPCDC, RPS9, ZNF747, GBA1LP, ZNF248, CRAT, SLC6A16, MGC12488, DCP2, RPH3A,
IL20RA, ZNF446, FUT6, IGKV1D-8, HS3ST3B1, POGZ, RBCK1, SOX30, LOC390940, GTF2F1, CHD8, LIPA, FBXW12, HMGN1, SOD2, EPS15L1, KAZN, CSNK1D, DNAL4, HOXC10, LINC00597, ANKRD28, PKDREJ, ABCC10, COLQ

Down-regulated or lower (300):
FPR2, EXPH5, EXOC6B, ERP44, ATIC, ASIC4, PLGRKT, KCNQ1DN, PCMT1, KSR1, CDY1, GTF3C2, STAM, GOLGA2P5, KAT8, PIK3C2G, PRKRIP1, CAPG, LOC100294145, PDK4, SYDE1, TOX3, HNMT, DKK2, RPS15,
OR3A2, LYZL6, CXCR3, SRRM1, LGALS14, TRDN, DDX47, SYT5, NDRG2, NCOR1, VGLL1, FIRRM, PLA2G7, OTUD7B, ZNF480, MACROH2A1, PDE4D, PPP1R3A, APOA1, CCT5, CCNB1, KIF25, CLDN9, SUPT7L, ORC1,
PPFIA3, KRT36, STRN, HCRT, ABCD2, EREG, CLEC4A, SAP30BP, VN1R1, PLAGL2, MAP4K3, ZNF771, ADAMTSL2, DAD1, ZIC4, HLA-DMB, IFNA6, RAN, PITX3, PTAFR, GLG1, EIF2B4, SSTR5, HLA-C, PYGO1,
LAX1, POLR3K, TLR8, LIPC, CAPN11, VNN1, TRPV5, OGN, PCBP1, COA1, GPR135, DEPDC5, SLC30A5, DOT1L, PLCH1, PRDM13, AKIRIN2-AS1, CHST3, SLCO1B1, CNBP, BHMT2, LOC1720, MRPL46, TOLLIP, ITGAE,
BIN1, RWDD1, RNF2, JPH2, FHIT, SIGLEC8, NPR2, TRIM3, TMEM208, PIK3C3, GLI1, NGF, BLZF1, H4C13, SLC18A1, ANKS1B, SMAP1, CLCN7, THAP3, TFPI2, LEPR, TONSL, NDUFAF5, MAP3K14, GBX1,
PLA2G12A, GTF2F2, ARFGAP1, RAB1A, LGSN, GLP2R, NACA2, ABHD8, KIAA0087, ZNF613, MAP3K9, COL5A1, SUMO1, MXD1, ZWINT, ENDOU, HGF, SYNPO2L, RHOC, PSPN, POLR2C, KRT84, TTTY2, NAGLU, KLHL29,
FBP2, NPAS1, OPRD1, CEP350, CPNE6, RNF122, CAMK4, SLC9A7, MZT2A, KPNA3, SMPDL3B, ARHGEF11, NRDE2, ADH6, ATP1B4, TEAD3, PAQR5, PFDN1, AKAP9, COL7A1, CASP8AP2, CCDC181, PF4, KAT2B, CCL27,
NAALAD2, CDKL5, PRKN, EYA3, GABRG3, FCGR1BP, ACSL6, LOXL2, HSD17B14, ZXDB, RECQL5, TLL1, TSR3, SMO, CNGA3, SLC2A2, STAMBPL1, GP6, CABP5, GABARAPL3, EEF1AKMT3, WNT8B, LBX1, BICDL1, SCRN3,
MIA2, CACNB2, DDX25, FSCN2, PITX2, CEP97, NPHS2, NDUFA9, C3orf36, ZCCHC8, TAOK2, BBS7, CSNK1G2, HNF4G, MEAF6, PROSER1, CERNA1, ZFYVE16, HCRTR1, GREM2, SLC2A4, LILRB3, COX10, PGP, GJA1,
SNPH, SLC4A2, CDCA3, KL, EFEMP2, HTR1F, MICU1, XRCC4, LFNG, E2F5, GRAMD1C, EPHA5, MROH9, MKRN3, ZNF234, HFE, METTL9, ANKRD36BP2, CENPT, PDX1, DMAC2, PPM1B, KCNJ13, CLCN1, COPS7A,
C13ORF41, EPB41L4B, ZBTB5, DERA, LRFN3, WWC2, SLC1A2, MORC1, PHLPP1, NPC1L1, NME1, TBXT, LONP1, GHSR, PLOD3, GYPE, MRPS28, GLP1R, SGK1, SCN7A, FLJ20712, MRPL4, MYOZ1, TUBA4A, SPATA31C2,
GIPR, H2BC3, NRG1, CLCNKB, C2orf72, ADGRB3, NCOA2, CADPS, TNFRSF25, F10, FYCO1, ZNF277, NELL1, GPS2, SNX29P2, GRIK2, TTK, TNFRSF21, CIAPIN1, NT5DC2, MSH6, TMEM144, ACVR1, ASCL2, CISD1

Gene set: CSNK1A1L knockdown 96h PC3
